Neurodazine
Homo sapiens, Enrichr library LINCS L1000 Chem Pert Consensus Sigs

Set type: genes differentially expressed after treatment with a drug or compound
Resource: https://maayanlab.cloud/sigcom-lincs/#/Download

Up-regulated or higher (244):
A2M, ABCC3, ABHD17B, ACTB, ADA, ADAMDEC1, ADAMTS5, ADGRL2, AKR1B1, AKR1B10, AKR1C1, AKR1C2, ALDH1A1, ALDH3A1, ANXA1, ANXA10, ANXA3, APEX1, APLP2, APOL1, AQP1, ASNS, ATP5MG, ATP6V0E2, BAD,
BANK1, BMP2, C1S, CA2, CACNA1D, CAPG, CCL18, CCL19, CCL21, CCNB1, CCNB1IP1, CCNC, CCR7, CD151, CD164, CD2, CD59, CDC42, CDK6, CDKN2C, CHGB, CHI3L1, CHIT1, CHPT1, CHST2,
CLC, CLDN18, CNR1, COL3A1, COLGALT2, CPD, CST3, CSTA, CTSE, CX3CL1, CXCL10, CXCL13, CXCL9, CYFIP1, DCTD, DHFR, DKK1, DLD, DLST, DSTN, DUOX2, DUT, EDN3, EIF2S3, EIF4G1,
EIF5A, ELAVL1, ELL2, EMP1, EMP3, EN1, ENC1, EXOC5, F3, F5, FAM3C, FASTKD5, FBXL2, FBXO5, FGF9, FOXC1, FUCA1, GABRP, GKN1, GLUL, GNAS, GOLGA8A, GPX1, GRIA2, GTPBP8,
GYPC, HAPLN1, HBD, HGD, HLA-DOB, HLA-DQA1, HOXB2, HOXB6, HOXB7, ID1, ID3, IFNGR1, IGFBP2, IGFBP6, IKBKE, IL13RA1, IL32, IPCEF1, IRF8, ITGA6, ITK, KCNJ16, KLHL21, KRT18, KRT19,
KRT5, KRT7, LETMD1, LGALS2, LGALS3, LIMA1, LMO3, LMO4, LOXL1, LRRN3, LTB, LTF, LUM, LYZ, MAOB, MAP3K7CL, MEOX2, MET, MGP, MLLT11, MMP12, MMP7, MMP9, MRPL42, MRPS35,
MT1E, MT1F, MT1G, MUC5AC, MXRA5, MYC, NMU, NNT, NOVA1, NPY, NQO1, NR3C1, NRGN, OAT, ODAM, ODC1, P2RY14, PAK3, PAM, PARP2, PAX6, PBK, PCLAF, PDAP1, PGC,
PGGHG, PIK3R1, PLA2G2D, PLS1, POP4, POSTN, PRDX1, PRELID3B, PRNP, PRPF19, PSG5, PSMB8, PSMB9, PTPRN2, PTTG1, RAB4A, RACGAP1, RAD23B, RARRES1, RBM4, RELN, RNASET2, RPP38, SDC2, SELENOP,
SERPINA3, SERPINB5, SGK1, SLC11A2, SLC16A1, SLC35G2, SLC4A1, SLC4A4, SOD2, SOSTDC1, SRSF1, STMN2, STX1A, SULT1C2, SYNM, TAGLN2, TCN1, TESC, TEX10, TFB2M, TFF2, TFPI, TGFBR2, TIMM9, TLE4,
TM4SF1, TM4SF4, TM9SF3, TMBIM1, TMED9, TNFAIP2, TNFAIP8, TNFSF10, TRAF4, TRAM1, TXNIP, VNN1, VTCN1, WFDC2, WSB1, WTAP, WWTR1, YAF2, ZFP36L2

Down-regulated or lower (247):
ABHD6, ACKR3, ACSM3, ADCY9, ADH5, ADIRF, AEBP1, AGTR1, ALCAM, ALDH1L1, ALDH4A1, ANGPTL2, ANXA6, AQP3, ARG1, ASS1, BARD1, BASP1, BCAM, BGN, BPTF, CALML3, CAST, CBS, CD93,
CDHR1, CGA, CHD9, CLCA1, CLDN3, CLGN, CLTC, COL11A1, COL5A1, COMP, COPS7A, COQ8A, CORO1A, CPT1A, CRABP2, CRISP3, CRISPLD2, CST6, CTH, CX3CR1, CYB5R1, CYFIP2, CYP4B1, CYP51A1, DAAM2,
DACH1, DACT1, DCAF10, DDX3Y, DHCR24, DHCR7, DIAPH2, DLK1, DNAJB4, DNAJB6, DNAJC12, DNMT3A, DOK5, DPEP1, DPYSL2, DPYSL3, DUSP3, DUSP5, EBP, EDNRB, EHD3, EIF1AY, ELN, EMP2, ENPP1,
ENPP4, EPHX1, ERG, ESR1, EYA1, FABP1, FABP4, FADS1, FADS2, FASN, FDFT1, FDPS, FGFR3, FHOD1, FOSB, FZD10, G0S2, GAS6, GATA3, GCA, GDF3, GGCT, GPR137B, GREM1, GSE1,
GTF3C1, HEPH, HERC5, HERC6, HIPK1, HMGCS1, HMOX1, HOXD1, HPCAL1, HSPA2, HTRA1, IDI1, IFI44L, IFI6, IFIT1, IFITM1, IFT27, IGFBP4, IL1B, INHBA, INSIG1, IRF7, ISG15, ITGA4, ITSN1,
JARID2, JCHAIN, JMJD6, KCNK12, KDM5D, KIAA0930, KIF5C, KLK11, L1TD1, LAMP1, LDLR, LIN28A, LPCAT1, LRP4, LRRC15, LRRC17, LSS, LXN, LYPD1, MAGED2, MAST4, MCTP1, MED13, MFAP3L, MGLL,
MID1, MID1IP1, MLPH, MMD, MN1, MPDZ, MSMO1, MX1, MYLIP, NANOG, NDN, NEFH, NELL2, NMRK1, NOTCH1, NOTCH3, NPC1, NPTX2, NR4A2, NSG1, NUAK1, NUP85, NVL, OLFM1, OLFML2B,
P4HA1, PAPSS2, PARM1, PCK1, PCK2, PDGFRL, PEX6, PFKFB3, PIR, PLAT, PLN, POLG2, PRKAR1A, PTEN, PXDN, PYCARD, QPRT, RAP2A, RARRES2, RGS3, RNASE1, RNF43, RPS4Y1, RRAGD, RSAD2,
S100A8, S100A9, SCD, SCUBE2, SDS, SERINC5, SH3BP4, SLC16A6, SLC30A1, SLC39A8, SLC75A1, SLPI, SMTN, SORBS1, SOX13, SPOCK1, SQLE, SRD5A1, SRGN, ST6GAL1, STAR, STK10, SUCO, SYT1, TFF3,
THAP11, THBS1, THBS2, TIPARP, TLN1, TLR4, TOX3, TPP2, TPST2, TRIB2, TRIM37, TSC22D2, TSPAN7, TXLNA, TYROBP, UPP1, WBP2, WIPI1, WWC3, ZNF423, ZNF544, ZNF586
